Set: Furosemide
Species: Homo sapiens
Database: Enrichr library LINCS L1000 Chem Pert Consensus Sigs
Set type: genes differentially expressed after treatment with a drug or compound
Resource: https://maayanlab.cloud/sigcom-lincs/#/Download

Up-regulated or higher (248):
ABHD6, ABI1, ACYP2, ADAM10, AHNAK, AK4, ALDH1A1, AMACR, ANGPT1, ANXA1, AOC1, AQP9, AREG, ARF5, ARHGEF6, ARL5A, ARL6IP5, ARPC3, ARPC5, ASCL1, ATG5, ATP2B4, ATP2C2, ATP6V1D, B2M,
BAALC, BCHE, BNIP3L, CALCOCO2, CAPN1, CCNA2, CCNE2, CD9, CDC20, CDC42, CDCA4, CDH1, CEP55, CHMP2A, CIAO3, CLDN7, CLIC3, COBL, COMMD8, COPS7A, COX4I1, CPD, CRIPT, CTBS, CTSB,
CYBA, CYFIP1, DDHD2, DDIT4, DERA, DHRS2, DIRAS3, DLST, DSP, EAPP, EDEM3, EFNB2, EGLN1, ELF3, EMP1, EMP2, EMX2, ENDOG, ERAP2, EREG, ERP44, ESRP1, ETNPPL, EXOC5, F12,
F2RL1, FABP1, FAM162A, FGF13, GALNT12, GALNT3, GATA2, GBP2, GID8, GLTP, GLUL, GNA13, GNAS, GOLT1B, GPSM2, GSTO1, GTPBP8, HBB, HIPK3, HLA-DMA, HMGCS2, HOPX, HOXC6, HPF1, HSPB1,
IDE, IFT20, IGFBP5, IL6ST, IMPA2, ITGA6, ITM2C, KLF4, KLK10, KLK11, KRCC1, KRT10, KRT18, LEFTY1, LILRA2, LLGL2, LMO4, LSM1, LTA4H, LY6D, LYN, MAL, MAMLD1, MAN1A1, MAX,
MBOAT7, MEIS1, MGST3, MKNK2, MMP12, MYB, MYRIP, NDUFA3, NEK2, NMD3, NMI, NMU, NPC2, NPRL2, NRGN, NT5E, NUDT9, NUMB, NUP37, OLFM4, OSTF1, PCCA, PCP4, PDAP1, PDIA3,
PERP, PHYH, PI3, PITPNC1, PITX1, PLA2G2A, PLBD1, PLCB1, PLEKHA1, PODXL, PPBP, PPP2R3C, PRKAG2, PRKCA, PRKCB, PSAT1, PTBP3, PTP4A1, PTX3, RAB13, RAB23, RAB25, RAD23A, RAD23B, RAP1A,
RARRES1, RASA4, RETREG3, RGS10, RGS4, RNASET2, RNFT1, RPRD1A, S100A10, S100A8, S100P, SAP30, SATB2, SCAMP1, SCARB2, SCEL, SCNN1A, SCP2, SCYL2, SERP1, SERPINA3, SERPINB1, SERPINB6, SGK1, SH3YL1,
SINHCAF, SLC15A2, SLC1A1, SLC35A5, SMAD5, SMAGP, SPAG4, SPINK1, SPINK4, SPINK5, SPP1, SPTSSA, ST14, STAR, STEAP1, STIMATE, STX7, TAF15, TAGLN2, TARBP1, TFF1, TFF3, TFPI, TGFBR2, THOC7,
TLR4, TMEM100, TMEM38B, TMOD3, TMPRSS4, TMT1A, TNFRSF11B, TPD52L1, TRAPPC3, TREM1, TSEN34, TWSG1, TXNIP, UBE2S, UGT2B28, UQCRH, VAMP5, VAV3, WASHC3, YAF2, YME1L1, ZFYVE21, ZNF274

Down-regulated or lower (244):
ABCC3, ACO2, ACOT7, ACTA1, ADCY1, ADO, AGTR1, AKR1B1, ALDH1A3, ANK2, ANXA3, AP2A2, APOD, ARNT2, ARPP19, ASPH, ASS1, ATP2A2, ATP8B1, AVIL, AZGP1, BCAM, BGN, BICC1, CADM1,
CAMSAP2, CCDC86, CCL13, CCN2, CD320, CD40, CD44, CD93, CDC25B, CELSR1, CFB, CHMP4A, CKM, CLC, CLEC3B, CLU, COCH, COG7, COL11A1, COL16A1, COL3A1, COL4A5, COL4A6, COL5A2, COLEC12,
CP, CPB1, CRABP1, CTSK, CXCL11, CXCL14, CYP1B1, CYP4B1, DAAM2, DCLK1, DDR2, DLX2, DNAJA3, DNAJC12, DOCK4, DOCK9, DYSF, E2F2, EDN1, EDNRA, EEF1A2, EHD2, EIF1AY, ELN, EPB41L3,
EXT1, FARP1, FBLN1, FBXL12, FBXW12, FKBP4, FN1, FRZB, FSCN1, FST, GADD45A, GAS2, GJA1, GLS, GNA15, GOLGA8H, GRP, GSDME, GSTM3, HDC, HEY1, HLA-DQB2, HOXD1, HSPA8, HSPA9,
IDO1, IFI44L, IKZF1, IL13RA2, IL17B, IL7R, INSM1, ISYNA1, ITGAV, JCHAIN, KDM5D, KIF16B, KLHL41, KLK5, KRT14, KRT17, KRT23, KRT75, LAMP3, LAP3, LDOC1, LGALS3BP, LHFPL6, LIMCH1, LRRC15,
LSM5, MACF1, MAF, MATN2, MCAM, MEOX2, MEST, MGLL, MMP10, MMP13, MXRA5, MYBPC1, MYBPC2, MYL1, NAV3, NBEA, NEFH, NES, NID1, NID2, NPIPB3, NTRK2, NUP107, NUPR1, NUSAP1,
NVL, NXN, OLFML2B, OSBPL10, OXA1L, P3H2, PBX3, PCOLCE, PDGFD, PDGFRL, PDLIM5, PEG10, PFKFB3, PFKM, PIEZO2, PIP, PLAAT3, PLS3, PLXDC1, PLXNB2, PLXNC1, PPP1R16B, PRG2, PRKAR2B, PSMB5,
PTGER4, PTHLH, PTPRZ1, PXDN, PYGM, RBM26, RCBTB2, RGL1, RGS5, RNASE1, RND3, RPS4Y1, RSAD2, RTN2, RUNX3, RYR1, SAMD4A, SCGB1D2, SCGB2A1, SCUBE2, SEMA3C, SERPINB2, SFRP4, SLC16A6, SLC29A1,
SLC2A6, SLC39A14, SLC43A3, SLC4A7, SLC7A8, SOCS1, SOD2, SOWAHC, SOX9, SPATA20, SPRY4, SRM, SRSF6, STAB1, STC2, STK10, STUB1, SUPT16H, SUPV3L1, SYNM, SYNPO, TAGLN, TBX3, TFRC, TGFB1,
TGFBI, TM4SF1, TNC, TNFAIP2, TNNC2, TNNI2, TNNT1, TPD52, TRIB1, TRIB3, TTN, TUBB2B, TWIST1, TXLNA, TYMP, VEGFA, ZBTB20, ZEB1, ZNF160
